Organism: Homo sapiens
Source: Harmonizome dataset Tahoe Therapeutics Tahoe 100M Perturbation Atlas
Set type: drug perturbation
Association: gene-drug perturbation associations by differential expression of gene following drug perturbation
Measurement: gene expression by RNA-seq

Increased expression (100):
FRMD4A, NAV2, GPC6, SPTBN1, EXT1, MYH9, IGFN1, IGFBP3, KCNMA1, SOD2, TRIO, CA12, SMAD3, NRP2, ABCA1, FNDC3B, CALU, VCL, PAX8, EEF2, NRIP1, CD44, YWHAQ, AHNAK, APOL1,
DCBLD2, APP, PDE4D, RPL3, LOXL2, COL4A2, HIPK2, FAT1, PLEC, MYOF, FMNL2, TPM3, SEPTIN9, HDLBP, HNRNPA2B1, PBX1, LPP, UBAP2L, MACF1, COL4A1, ARRDC3, EGFR, ABTB3, ITGA3, RAI14,
SLTM, MICAL3, TNS3, TNIP1, SAMD4A, FLNA, HSP90AB1, RAD51B, FNIP1, NCKAP1, SRRM2, VCAM1, ERRFI1, FAM20C, ITPR1, CORO1C, CAPRIN1, SLC5A3, PARP14, MKI67, LAMC1, CDK6, FAM114A1, COL5A1, GNAI3,
AKAP13, YWHAZ, EIF4G1, PTK2, AGAP1, LHFPL2, TNS1, P3H2, ARFGEF1, UBC, NFE2L1, TPM4, DAPK1, PALM2AKAP2, TPST1, FN1, UACA, PDLIM5, CLIP2, SORCS2, SLC31A1, FRMD5, NDRG1, HDAC9, ICAM1

Decreased expression (100):
FTL, RPS6, VIM, TMSB10, GAPDH, PABPC1, RPL35A, RPLP1, PFN1, RPS8, FTH1, RPS19, MT2A, RPL19, HSPB1, RPLP2, PTMA, TXNRD1, POTEF, RPL28, SPARC, RPL9, CCL2, RPL26, RPL35,
NAP1L1, PRRC2C, RPL34, TPT1, RPS5, GDF15, RPS20, RPL37A, AKR1B1, HLA-B, MGST1, RPL36, RPL31, RPL12, ARID4B, RALA, TSC22D2, HMGB1, TAX1BP1, RPS27A, MARCKS, GNAS, CXCL8, RPL5, CSF1,
B2M, RPS12, RPS14, EIF4A1, UBE2D2, MAP1B, S100A6, NUFIP2, MDM2, RPS2, RTN4, P4HB, RPS24, RPL30, RPS21, EIF1, RPL36A, CELF1, CD70, GOLGA4, RPS17, RPS27, LDHB, SLC7A11, RPS13,
GARS1, MYADM, CXXC1, KTN1, RPS3, ATF4, RPS16, ZC3H15, EIF5B, RPL27, RPS23, RNASE1, RPLP0, SEPTIN7, UGCG, LUC7L3, IFITM3, ARIH1, HSP90B1, NOP58, RPL23, LGALS1, COX4I1, RBM25, USP3

Gene list: Imiquimod (hydrochloride)_A498
Imiquimod (hydrochloride) perturbation in A498 cell line (Tahoe Therapeutics)
